# ginkgolide A

Organism: Homo sapiens
Source: DSigDB
Evidence: expression signature from Connectivity Map microarrays

Down in HL60 cells (4):
BAX LMNB1 NEK2 PPP3R1

Down in MCF7 cells (5):
ATP6V1A, PICALM, SCAMP1, SGPP1, TAF9B
